# naphazoline-6604

Organism: Homo sapiens
Source: Harmonizome dataset CMAP Signatures of Differentially Expressed Genes for Small Molecules
Set type: small molecule perturbation
Association: gene-small molecule associations by differential expression of gene following small molecule perturbation
Measurement: gene expression by microarray

Increased expression (98):
ABCB6, ACOXL, ADAM3A, AHSP, AIPL1, ALDOB, AMPH, APOH, ARHGEF2, ATP2B2, BRINP2, CALHM2, CCDC121, CCL22, CCL27, CCR7, CD300C, CDH5, CDKAL1, CLSTN3, COBL, COL5A1, COMMD4, CYSLTR1, DAPK2,
DDR1-DT, DGKQ, DIAPH2-AS1, DLX4, DNAAF1, DVL2, EFCAB11, ENPEP, ERG28, FGFR2, FLI1, FOXO4, FUT6, GFOD3P, GNL3LP1, GRM4, HBE1, HNF4A, HOXB1, HSPB6, IDS, IL33R, ING2, KALRN, KIF21B,
KLF1, LAIR1, LOC202181, MEFV, MGAT3, MINDY2, MMP12, NPPB, NPR1, NR4A2, NRXN3, OGG1, PAX2, PCDH11Y, PDE12, PGLYRP4, PLCH1, PLXDC1, PRKACG, PROX1, PSG4, PTCH2, PTPRN2, RASAL1, RCHY1,
RGS1, RNASE2, RPS4Y1, RUNX1, SDHD, SERHL2, SH2D1A, SLC68A1, SNCA, SPOCK2, STK3, STS, TCL6, TENT5C, THRB, TONSL, TRIM10, TRIM15, TSPAN12, TSPAN7, UAP1L1, UTP14A, UTS2

Decreased expression (97):
- ZNF549 (zinc finger protein 549)
- ZNF652 (zinc finger protein 652)
- ZBTB22 (zinc finger and BTB domain containing 22)
- SMG1 (SMG1 nonsense mediated mRNA decay associated PI3K related kinase)
- AGO4 (argonaute RISC component 4)
- ALS2CL (ALS2 C-terminal like)
- EMP3 (epithelial membrane protein 3 (MAM blood group))
- CRISPLD2 (cysteine rich secretory protein LCCL domain containing 2)
- RPP25 (ribonuclease P/MRP subunit p25)
- CHM (CHM Rab escort protein)
- CENPO (centromere protein O)
- SERGEF (secretion regulating guanine nucleotide exchange factor)
- PCYT2 (phosphate cytidylyltransferase 2, ethanolamine)
- CLSPN (claspin)
- ZNF606 (zinc finger protein 606)
- TOM1 (target of myb1 membrane trafficking protein)
- ZFP30 (ZFP30 zinc finger protein)
- TNFRSF13B (TNF receptor superfamily member 13B)
- RTL10 (retrotransposon Gag like 10)
- TRPC4AP (transient receptor potential cation channel subfamily C member 4 associated protein)
- SEC14L2 (SEC14 like lipid binding 2)
- TEP1 (telomerase associated protein 1)
- SUZ12P1 (SUZ12 pseudogene 1)
- APBB3 (amyloid beta precursor protein binding family B member 3)
- RHPN1-AS1 (RHPN1 antisense RNA 1)
- MMP2 (matrix metallopeptidase 2)
- ANKRD36B (ankyrin repeat domain 36B)
- SNAPC2 (small nuclear RNA activating complex polypeptide 2)
- ERN2 (endoplasmic reticulum to nucleus signaling 2)
- TOR4A (torsin family 4 member A)
- ST3GAL5 (ST3 beta-galactoside alpha-2,3-sialyltransferase 5)
- PITPNM1 (phosphatidylinositol transfer protein membrane associated 1)
- VNN1 (vanin 1)
- STARD5 (StAR related lipid transfer domain containing 5)
- CAPN15 (calpain 15)
- HDAC11 (histone deacetylase 11)
- WDR76 (WD repeat domain 76)
- FPGS (folylpolyglutamate synthase)
- PLEKHO1 (pleckstrin homology domain containing O1)
- OSR2 (odd-skipped related transciption factor 2)
- MTG1 (mitochondrial ribosome associated GTPase 1)
- ALDH2 (aldehyde dehydrogenase 2 family member)
- TBX19 (T-box transcription factor 19)
- PRSS8 (serine protease 8)
- MFSD12 (major facilitator superfamily domain containing 12)
- EFNA3 (ephrin A3)
- MYL9 (myosin light chain 9)
- MXRA8 (matrix remodeling associated 8)
- TBC1D17 (TBC1 domain family member 17)
- ME3 (malic enzyme 3)
- CLDN14 (claudin 14)
- H2AC15 (H2A clustered histone 15)
- CLUHP3 (CLUH pseudogene 3)
- ALKBH4 (alkB homolog 4, lysine demethylase)
- TBXAS1 (thromboxane A synthase 1)
- DFFB (DNA fragmentation factor subunit beta)
- PGCKA1 (PDCD10 and GCKIII kinases associated 1)
- STAC (SH3 and cysteine rich domain)
- IL4R (interleukin 4 receptor)
- FAN1 (FANCD2 and FANCI associated nuclease 1)
- CREB5 (cAMP responsive element binding protein 5)
- PDXDC1 (pyridoxal dependent decarboxylase domain containing 1)
- BDNF (brain derived neurotrophic factor)
- GINS4 (GINS complex subunit 4)
- CDH7 (cadherin 7)
- ARHGEF16 (Rho guanine nucleotide exchange factor 16)
- FBXL6 (F-box and leucine rich repeat protein 6)
- ZNF286A (zinc finger protein 286A)
- CCNJL (cyclin J like)
- GNAZ (G protein subunit alpha z)
- BAG4 (BAG cochaperone 4)
- ZNF528 (zinc finger protein 528)
- RAI2 (retinoic acid induced 2)
- ONECUT2 (one cut homeobox 2)
- GPATCH2L (G-patch domain containing 2 like)
- SAYSD1 (SAYSVFN motif domain containing 1)
- XRCC3 (X-ray repair cross complementing 3)
- ARRB2 (arrestin beta 2)
- BTC (betacellulin)
- RNF39 (ring finger protein 39)
- RUSC2 (RUN and SH3 domain containing 2)
- TIMM50 (translocase of inner mitochondrial membrane 50)
- GSTCD (glutathione S-transferase C-terminal domain containing)
- CMKLR2 (chemerin chemokine-like receptor 2)
- SLC26A6 (solute carrier family 26 member 6)
- PDE8B (phosphodiesterase 8B)
- CCS (copper chaperone for superoxide dismutase)
- DBF4B (DBF4B-CDC7 kinase regulatory subunit)
- MDM4 (MDM4 regulator of p53)
- SLC50A1 (solute carrier family 50 member 1)
- CDC42EP1 (CDC42 effector protein 1)
- CSF1R (colony stimulating factor 1 receptor)
- ABHD18 (abhydrolase domain containing 18)
- MCMBP (minichromosome maintenance complex binding protein)
- DGCR11 (DiGeorge syndrome critical region gene 11)
- KIRREL1 (kirre like nephrin family adhesion molecule 1)
- UROS (uroporphyrinogen III synthase)
